Organism: Homo sapiens
Source: ChEA3 benchmark signatures
Content: genes that go down after a single transcription factor is knocked out, knocked down or overexpressed (GEO study)

Genes (253):
ABHD3, ACOT7, ADGRG2, ADRB3, AEN, APOBEC3B, ARHGAP11A, ARHGAP19, ASF1B, ASPM, ATAD2, AUNIP, AURKA, AURKB, BARD1, BCL11B, BHLHE40, BID, BIRC5, BLM, BMAL2, BORA, BRCA1, BRCA2, BRIP1,
BUB1B, C7, CALCB, CCDC86, CCNA2, CCNB1, CCND1, CCNF, CDC20, CDC25A, CDC45, CDC6, CDCA3, CDCA8, CDK1, CDKN3, CDT1, CENPA, CENPE, CENPF, CENPI, CENPM, CENPN, CENPU, CEP55,
CEP72, CHAF1A, CHAF1B, CHEK1, CHEK2, CHRNA5, CIT, CKS1B, CLDN1, CLN6, CNTNAP2, COQ3, CPB2, CSPG5, CTPS1, CXCR4, DAB1, DCLRE1A, DCLRE1B, DCTPP1, DDX11, DEPDC1, DKK2, DLEU2L, DLG2,
DLGAP5, DNA2, DNAJC9, DSN1, DTL, DTYMK, E2F1, E2F8, ECT2, EEF1E1, ENDOG, ENO2, ERCC6L, ERI2, ESPL1, EXO1, EXOSC5, EXOSC9, FANCA, FANCI, FEN1, FLI1, FOXM1, GFRA2, GINS1,
GINS2, GINS3, GINS4, GMNN, GNA14, GTSE1, GYG2, HELLS, HJURP, HMMR, HOOK1, IFRD2, IMPA2, KIF11, KIF14, KIF15, KIF18A, KIF18B, KIF20A, KIF20B, KIF22, KIF23, KIF2C, KIF4A, KIFC1,
KMO, KNTC1, LIG1, LMNB1, MAD2L1, MARCHF1, MCM10, MCM2, MCM3, MCM4, MCM5, MCM7, MELK, MKI67, MNS1, MYBL1, MYBL2, NCAPD3, NCAPG, NCAPG2, NCAPH, NDC1, NDC80, NEIL3, NEK2,
NEMP1, NPY, NPY1R, NPY5R, NR0B1, NSD2, NUDT1, NUDT15, NUP155, NUSAP1, OIP5, ORC1, ORC6, OSBPL3, PADI2, PARPBP, PASK, PBK, PCDH8, PDSS1, PENK, PIMREG, PKMYT1, PKP1, PLK1,
PLK4, PLS1, PMCH, PNP, POLA1, POLA2, POLD1, POLE, POLE2, POLQ, POLR3K, POP1, POU1F1, PPAN, PPP1R1A, PRC1, PRIM1, PRKCB, PSMC3IP, PSRC1, PTGER3, PTTG1, PUS1, RAD51AP1, RAD54L,
RANGAP1, RBL1, RECQL4, RFC2, RFC3, RFC5, RFWD3, RHOH, RMI1, RNASEH2A, RNFT2, RRM1, RRM2, RUBCNL, SHCBP1, SHISAL1, SKA1, SLC29A1, SLC5A6, SLCO5A1, SMC2, SORD, SPAG5, SPC25, STEAP1,
STIL, SUV39H1, SUV39H2, TACC3, TAF5, TEAD4, THEM6, TIPIN, TK1, TPX2, TRIP13, TROAP, TSEN2, TTC13, TTK, TTLL12, UBE2C, UBE2S, UCP2, UTS2, VRK1, WDHD1, WDR76, XAGE1B, XPO4,
ZBTB16, ZNF107, ZWINT

Experiment: FLI1 KD HUMAN GSE27524 CREEDSID GENE 1599 DOWN
